Hmgb1 Delays Healing Net GSE138918 1
Mus musculus, Enrichr library RNAseq Automatic GEO Signatures Mouse

Study: GSE138918
Set type: genes differentially expressed between conditions of a GEO RNA-seq study

Up-regulated or higher (250):
Slfn2, Rhod, Rab8b, Baiap2l1, Slc31a2, Aph1c, Aadacl2, Gpd2, Edn2, Smagp, Gstp-ps, Trbc1, Appl2, Tec, Hmgcr, Rtp4, H2-T24, Sgms1, Cyp4f39, Jup, Naif1, Gpi1, Crybg2, Gapdhs, Plk5,
Hoxc8, Bmp3, Pnrc2, Plekhb2, Irf6, Plod1, Grpel2, Mx1, Kplce, Sipa1l1, Tdrd7, Nbeal2, Pcnt, Bglap3, Lpin2, Lgalsl, Slit1, Oasl2, Bpifc, Nr1d1, Plekhn1, Ddit4l, Macc1, Daxx, Itprid2,
Plekhg3, Serpinb2, Aftph, Lrrfip2, Diaph1, Aacs, Serpinb5, Ly6g6c, Bcar1, Uaca, Ttc39b, Gm2541, Kank1, Mboat1, Ubd, Ogfr, Cyth1, Ca9, Acta2, Myadm, Mvd, Polg2, Cyp3a13, Gtf2f2, Abtb2,
Cyp17a1, Traf2, Dennd2c, Krt78, Ralb, Triobp, Prnp, Llgl2, Cpt1c, Tpm1, Tmbim1, Kifc3, Irak2, Pacsin3, Galnt6, Cobl, Clip1, Emc8, Efcab11, Gm5537, Fchsd1, Fbxw9, Gm16071, Sec11c, Arhgef37,
Tprg1, Cab39l, P3h4, Rnf114, Clcn7, Helz2, Anks1b, Pias1, Mink1, Ccdc6, Adipor2, Sar1b, Bicdl2, Gm10443, Micall1, Dhx58, Sbsn, Mbp, Niban2, Msmo1, Stard4, Fhl1, Tor1aip1, Pdzk1ip1, Plaat3,
Tesc, Cldn4, Ly6c1, Anln, Csprs, Ehd4, Slc2a1, Oas1g, Limk1, Slc17a9, Bicd2, Mall, Dnmbp, Gm94, Il1rn, Cnn2, Kazn, Exoc6b, Avpi1, Aldoc, Sulf2, Arhgap40, B230307C23Rik, Ifi27l2b, Tpm4,
Atosb, Samd9l, Atp6v0a2, Arl4d, Tmem43, Epn3, Gm6206, Atg9b, Adgrf2, Mcam, Krt10, Pdlim5, Jak2, Nipal4, Arf6, Mctp2, Slc8b1, Mgat1, Sqle, Pitpnc1, St14, Nudt17, Wdr53, Prr9, Gm38050,
Gm17147, RP23-74O12.8, Stat2, Tor3a, Serpinb8, Tollip, Oas1a, Scel, Zfc3h1, Fam25a, Celf5, Lsr, Aen, N4bp1, Sdcbp2, Mtus1, Comt, Oas1b, Zdhhc9, Npepps, Slc16a9, Fdps, Ankdd1a, Piezo1, Ddit4,
Slc6a20a, Gdpd2, Rnf39, Cfl2, Tmem41b, Hcn2, Oas3, Klk11, AA986860, Fam107b, Iffo2, Pcdh1, Hspb1, Amotl2, Rab11fip1, Mgat5b, Ifi211, Grhl3, Ifi27l2a, Trafd1, Lss, Abcc1, Perm1, Tuft1, Ckap2l,
Pelo, Krt4, Rab27b, Gmppb, Krtap3-2, Exoc4, 2310057M21Rik, Mx2, Epm2aip1, Rnf13, Xaf1, Sc5d, Irf9, Hacd2, Prob1, Rnf31, Gpr87, Asprv1, Phlda3, Cfap43, Idi1, Stk17b, Metrnl, Naa25, Card14

Down-regulated or lower (250):
Abhd8, Ackr4, Adamts1, Adcy1, Adgrl1, Adgrl2, Adra2a, Ak1, Alcam, Aldh1a1, Aldh1a7, Aldh4a1, Anxa6, Ar, Art4, Aspn, Atoh8, B4galnt1, Bcl11a, Bcl2l15, Bdnf, Bmi1, Bmp1, Boc, C1s1,
Cadm3, Camk4, Casd1, Castor1, Catsperz, Cbx6, Cd200, Cep85l, Cgnl1, Col4a3, Col4a4, Col5a2, Col6a4, Col8a2, Cracr2b, Crispld2, Ctdspl, Ctsz, Cul7, Cxcl1, Cyp27a1, Dcbld2, Dio2, Dkc1, Dlg4,
Dnah1, Dnajc6, Dpy19l1, Dpyd, Dtx3, Ebf4, Ecscr, Efnb2, Emb, Emid1, Eml5, Enox2, Enpp1, Enpp6, Epb41l3, Epdr1, Esr1, Fam171a2, Fbxl14, Fgf1, Fgf18, Fgfr1, Foxc1, Frem2, Fzd2,
Fzd7, G3bp2, Gaa, Gabre, Gas1, Gfra2, Gm10401, Gm11843, Gm15387, Gm21596, Gm28438, Gm3468, Gmds, Gnptab, Golga7b, Gpx8, Grik1, Gstm5, Hdac2, Hexim1, Hhip, Hmgb1, Hmgb1-ps2, Hmgb1-ps3, Hpn,
Hunk, Ica1, Id1, Id2, Id4, Igdcc4, Igfbp4, Igflr1, Irs1, Irx1, Irx4, Ism1, Itga7, Itm2a, Jph1, Kalrn, Kcnh3, Kcnj15, Kcnk2, Kirrel3, Kit, Klhl29, Large2, Lgr4, Lgr5,
Lgr6, Lpcat1, Lrfn4, Lrig1, Lrp12, Lrrc27, Lrrn3, Ltbp2, Ltbp4, Mageh1, Maob, Map1b, Map9, Mark1, Mitf, Mmp15, Mn1, Moxd1, Mpzl1, Mras, Mturn, Naaladl2, Nat8l, Ncald, Neo1,
Neurl1a, Ngfr, Nog, Npbwr1, Npr2, Nr4a2, Nrp1, Nt5e, Nudt11, Ogdhl, Id3, Oxr1, Pbxip1, Pcdh19, Pdpn, Pdzrn3, Peg3, Piwil2, Pknox2, Plekhm3, Plk3, Plpp3, Plscr4, Ppp1r14a, Prkar2b,
Prlr, Prrg3, Ptpru, Rangrf, Rap2a, Rasd1, Rassf10, Raver2, Rbak, Renbp, Rfx3, Rhob, Rhobtb3, Rnf182, Robo2, Ror1, RP23-74O12.6, Rps4l, Rtl8b, S1pr3, Scara3, Scx, Sdc2, Serpina3b, Sestd1,
Slc20a2, Gda, Slc25a23, Slc38a4, Slc46a1, Slc47a1, Slc7a6, Slco2b1, Smpdl3b, Socs3, Spry2, Srl, Steap2, Stfa3, Syngap1, Taf2, Tead2, Tekt2, Tenm3, Tent5c, Tert, Tfap2b, Tfdp2, Timp2, Tle1,
Tle2, Tmeff1, Tmem176b, Tmem184c, Tmem64, Tmlhe, Tmtc1, Tob1, Trabd2b, Trnp1, Trpv4, Tsc22d1, Tspan7, Tspear, Ttc21b, Ttll7, Ttpa, Ugdh, Upb1, Vcam1, Vill, Wasf1, Wdr19, Wnk4, Zfp976
